# Roxadustat_NCI-H1792

Organism: Homo sapiens
Source: Harmonizome dataset Tahoe Therapeutics Tahoe 100M Perturbation Atlas
Set type: drug perturbation
Association: gene-drug perturbation associations by differential expression of gene following drug perturbation
Measurement: gene expression by RNA-seq

Roxadustat perturbation in NCI-H1792 cell line (Tahoe Therapeutics)

Increased expression (100):
NAMPT, FNDC3B, PCBP2, GRB10, GPRC5A, SDK1, FAM13A, RICTOR, KDM3A, UBR5, PDE4D, ATP13A3, UBA6, ELL2, SOD2, KDM2A, NDRG1, TRIO, SERPINE1, SMAD3, RBM39, HIF1A, ZNF292, ABCA1, PARP8,
NAV2, PRELID2, PGK1, ENO1, CNOT2, KMT2C, PDK3, MAP4K4, HELZ, AGAP1, ITGB1, PLOD2, NBAS, PIAS2, AHNAK, RAB8B, FN1, FHIP1A, MYH9, PTPN12, LOX, USP34, SIK3, FLNB, DYNC1H1,
RUNX1, PTK2, USP3, ANKRD11, ZFAND3, PFKP, DYRK1A, MYO1B, ERO1A, PPFIBP1, APP, OGA, GPC6, UGCG, AKAP13, RBPJ, TFPI, RIOK3, WAC, ESYT2, MAP2K1, CD109, RNF145, KLF7, PICALM,
SLC5A3, BTAF1, RLF, HOOK2, NGLY1, ADAM17, SETD5, SPRED2, SYNCRIP, BNIP3L, PARD3, NR3C1, CDC73, CORO1C, BIRC6, STRN3, JARID2, SLC6A6, CHD1L, TBL1XR1, SPAG9, ASPH, ENO2, TOP1, MYCBP2

Decreased expression (100):
- GAPDH (glyceraldehyde-3-phosphate dehydrogenase)
- VIM (vimentin)
- RPLP1 (ribosomal protein lateral stalk subunit P1)
- FTL (ferritin light chain)
- IGFBP3 (insulin like growth factor binding protein 3)
- CD55 (CD55 molecule (Cromer blood group))
- FTH1 (ferritin heavy chain 1)
- EIF1 (eukaryotic translation initiation factor 1)
- ABL2 (ABL proto-oncogene 2, non-receptor tyrosine kinase)
- TMSB10 (thymosin beta 10)
- NRG1 (neuregulin 1)
- RPL34 (ribosomal protein L34)
- CYP1B1 (cytochrome P450 family 1 subfamily B member 1)
- RPLP0 (ribosomal protein lateral stalk subunit P0)
- RPL35A (ribosomal protein L35a)
- RPS6 (ribosomal protein S6)
- COXFA4L3 (cytochrome c oxidase associated subunit FA4L3)
- RPS19 (ribosomal protein S19)
- PTGS2 (prostaglandin-endoperoxide synthase 2)
- IER3 (immediate early response 3)
- TMSB4X (thymosin beta 4 X-linked)
- KYNU (kynureninase)
- RPS8 (ribosomal protein S8)
- BTG1 (BTG anti-proliferation factor 1)
- ZBTB20 (zinc finger and BTB domain containing 20)
- RPL32 (ribosomal protein L32)
- EGR1 (early growth response 1)
- RPS29 (ribosomal protein S29)
- MARCKS (myristoylated alanine rich protein kinase C substrate)
- MT2A (metallothionein 2A)
- PAPPA (pappalysin 1)
- GNAS (GNAS complex locus)
- RPS21 (ribosomal protein S21)
- RPL28 (ribosomal protein L28)
- AKAP9 (A-kinase anchoring protein 9)
- RPL36 (ribosomal protein L36)
- SOS1 (SOS Ras/Rac guanine nucleotide exchange factor 1)
- CSGALNACT1 (chondroitin sulfate N-acetylgalactosaminyltransferase 1)
- TFPI2 (tissue factor pathway inhibitor 2)
- S100A6 (S100 calcium binding protein A6)
- GOLGB1 (golgin B1)
- EHBP1 (EH domain binding protein 1)
- RAI14 (retinoic acid induced 14)
- RPS27 (ribosomal protein S27)
- TPT1 (tumor protein, translationally-controlled 1)
- ANKRD28 (ankyrin repeat domain 28)
- RPL31 (ribosomal protein L31)
- RPL37 (ribosomal protein L37)
- PTMA (prothymosin alpha)
- HSP90B1 (heat shock protein 90 beta family member 1)
- CXCL8 (C-X-C motif chemokine ligand 8)
- B2M (beta-2-microglobulin)
- RPLP2 (ribosomal protein lateral stalk subunit P2)
- GFPT1 (glutamine--fructose-6-phosphate transaminase 1)
- RPL8 (ribosomal protein L8)
- ATM (ATM serine/threonine kinase)
- MYO9A (myosin IXA)
- MINDY2 (MINDY lysine 48 deubiquitinase 2)
- PNRC1 (proline rich nuclear receptor coactivator 1)
- RSU1 (Ras suppressor protein 1)
- RPL38 (ribosomal protein L38)
- MX2 (MX dynamin like GTPase 2)
- RPL11 (ribosomal protein L11)
- SLFN5 (schlafen family member 5)
- RHOBTB3 (Rho related BTB domain containing 3)
- DPYD (dihydropyrimidine dehydrogenase)
- STC1 (stanniocalcin 1)
- RPS13 (ribosomal protein S13)
- ALDH1A3 (aldehyde dehydrogenase 1 family member A3)
- RPS25 (ribosomal protein S25)
- RPS24 (ribosomal protein S24)
- BLZF1 (basic leucine zipper nuclear factor 1)
- MYC (MYC proto-oncogene, bHLH transcription factor)
- RPL17-C18orf32 (RPL17-C18orf32 readthrough)
- BPTF (bromodomain PHD finger transcription factor)
- RPL23 (ribosomal protein L23)
- LOC102724023 (glutamine amidotransferase class 1 domain containing 3B)
- NCOA7 (nuclear receptor coactivator 7)
- ACTG1 (actin gamma 1)
- RPL19 (ribosomal protein L19)
- ANKHD1 (ankyrin repeat and KH domain containing 1)
- AHI1 (Abelson helper integration site 1)
- ERN1 (endoplasmic reticulum to nucleus signaling 1)
- GOLGA3 (golgin A3)
- SEC22A (SEC22 homolog A, vesicle trafficking protein)
- RPL12 (ribosomal protein L12)
- ATG7 (autophagy related 7)
- FOSB (FosB proto-oncogene, AP-1 transcription factor subunit)
- RPS23 (ribosomal protein S23)
- MON2 (MON2 regulator of endosome-to-Golgi trafficking)
- FOS (Fos proto-oncogene, AP-1 transcription factor subunit)
- S100A9 (S100 calcium binding protein A9)
- ZC3H12C (zinc finger CCCH-type containing 12C)
- RPL37A (ribosomal protein L37a)
- ARF1 (ARF GTPase 1)
- RPS14 (ribosomal protein S14)
- PRH1 (proline rich protein HaeIII subfamily 1)
- RACK1 (receptor for activated C kinase 1)
- SLC38A1 (solute carrier family 38 member 1)
- RAB1A (RAB1A, member RAS oncogene family)
